Set: Supplemental, PMC6103995 (Tablesupplemental)
Species: Homo sapiens
Database: Enrichr library Table Mining of CRISPR Studies
Study: PMC6103995
Set type: hits from tables of published CRISPR screens

Genes (56):
DDX27, SERPINB12, RANGAP1, DCD, DSG1, SGCB, LRPAP1, FBN2, HSP90B1, CHRNA5, SLC27A2, DSP, OS9, PCDH7, MANF, NSA2, SSR4, RIOK3, POLDIP3, CRELD2, H1-2, EXT2, NEU1, S100A9, NFE2L1,
CALML5, UTP14A, COCH, PDIA4, UBE2J1, TXNDC15, DSG2, ATP6AP1, LRIG2, NUP153, LAMC1, EDEM3, AATF, GTF2I, S100A7, SFPQ, SDF2L1, FLG2, RPS27L, SEL1L, CERCAM, HSPA5, ALDH18A1, ITGAV, HYOU1,
UTS2, SPCS3, ATRAID, JUP, ZFAND5, PBXIP1
